Gene set: CPC006 LOVO 6H-BRD-K12184916-0.63
Species: Homo sapiens
Database: Enrichr library LINCS L1000 Chem Pert
Set type: genes differentially expressed after treatment with a drug or compound
Resource: https://clue.io/

Up-regulated or higher (75):
- ACACA (acetyl-CoA carboxylase alpha)
- ACTG1 (actin gamma 1)
- ADCY3 (adenylate cyclase 3)
- ADSL (adenylosuccinate lyase)
- AKT3 (AKT serine/threonine kinase 3)
- ALDH4A1 (aldehyde dehydrogenase 4 family member A1)
- ANKMY1 (ankyrin repeat and MYND domain containing 1)
- APAF1 (apoptotic peptidase activating factor 1)
- APEH (acylaminoacyl-peptide hydrolase)
- APIP (APAF1 interacting protein)
- APOA1 (apolipoprotein A1)
- ARFGEF1 (ARF guanine nucleotide exchange factor 1)
- ARG2 (arginase 2)
- ARL2BP (ARF like GTPase 2 binding protein)
- ASCL3 (achaete-scute family bHLH transcription factor 3)
- ASGR2 (asialoglycoprotein receptor 2)
- ASMT (acetylserotonin O-methyltransferase)
- ATF2 (activating transcription factor 2)
- ATP5F1D (ATP synthase F1 subunit delta)
- BCAR3 (BCAR3 adaptor protein, NSP family member)
- BTBD3 (BTB domain containing 3)
- BTN3A2 (butyrophilin subfamily 3 member A2)
- CACNG5 (calcium voltage-gated channel auxiliary subunit gamma 5)
- CARMIL1 (capping protein regulator and myosin 1 linker 1)
- CBLL1 (Cbl proto-oncogene like 1)
- CCDC81 (coiled-coil domain containing 81)
- CCL18 (C-C motif chemokine ligand 18)
- CCNA2 (cyclin A2)
- CDK6 (cyclin dependent kinase 6)
- CEBPD (CCAAT enhancer binding protein delta)
- CETN1 (centrin 1)
- CHRNG (cholinergic receptor nicotinic gamma subunit)
- CLDN7 (claudin 7)
- CLEC4A (C-type lectin domain family 4 member A)
- CNTN2 (contactin 2)
- CTNNAL1 (catenin alpha like 1)
- CYP2A6 (cytochrome P450 family 2 subfamily A member 6)
- DIMT1 (DIM1 rRNA methyltransferase and ribosome maturation factor)
- DKK3 (dickkopf Wnt signaling pathway inhibitor 3)
- DNAI7 (dynein axonemal intermediate chain 7)
- DNAJC9 (DnaJ heat shock protein family (Hsp40) member C9)
- DUS1L (dihydrouridine synthase 1 like)
- EBNA1BP2 (EBNA1 binding protein 2)
- EBP (EBP cholestenol delta-isomerase)
- EDEM2 (ER degradation enhancing alpha-mannosidase like protein 2)
- ETHE1 (ETHE1 persulfide dioxygenase)
- FAM13B (family with sequence similarity 13 member B)
- FAM174B (family with sequence similarity 174 member B)
- FDFT1 (farnesyl-diphosphate farnesyltransferase 1)
- FPGS (folylpolyglutamate synthase)
- GJB3 (gap junction protein beta 3)
- GLP1R (glucagon like peptide 1 receptor)
- GREM2 (gremlin 2, DAN family BMP antagonist)
- HCCS (holocytochrome c synthase)
- HDGFL3 (HDGF like 3)
- HERC5 (HECT and RLD domain containing E3 ubiquitin protein ligase 5)
- HERC6 (HECT and RLD domain containing E3 ubiquitin protein ligase family member 6)
- HOMER2 (homer scaffold protein 2)
- HTR5A (5-hydroxytryptamine receptor 5A)
- IFNW1 (interferon omega 1)
- KAT6A (lysine acetyltransferase 6A)
- KIF18B (kinesin family member 18B)
- KIF2C (kinesin family member 2C)
- KRT31 (keratin 31)
- LMO4 (LIM domain only 4)
- NIPSNAP1 (nipsnap homolog 1)
- NR4A3 (nuclear receptor subfamily 4 group A member 3)
- POU5F1P4 (POU class 5 homeobox 1 pseudogene 4)
- RAC2 (Rac family small GTPase 2)
- RAP1GAP (RAP1 GTPase activating protein)
- TAX1BP1 (Tax1 binding protein 1)
- ZNF821 (zinc finger protein 821)
- ZNF83 (zinc finger protein 83)
- ZNF862 (zinc finger protein 862)
- ZWILCH (zwilch kinetochore protein)

Down-regulated or lower (82):
- ABHD2 (abhydrolase domain containing 2, acylglycerol lipase)
- ACO2 (aconitase 2)
- ADAM3A (ADAM metallopeptidase domain 3A (pseudogene))
- ADAMTS8 (ADAM metallopeptidase with thrombospondin type 1 motif 8)
- ADCK2 (aarF domain containing kinase 2)
- ADCY1 (adenylate cyclase 1)
- ADI1 (acireductone dioxygenase 1)
- ARL1 (ARF like GTPase 1)
- ASB4 (ankyrin repeat and SOCS box containing 4)
- ASS1 (argininosuccinate synthase 1)
- ATP2A3 (ATPase sarcoplasmic/endoplasmic reticulum Ca2+ transporting 3)
- ATP2B2 (ATPase plasma membrane Ca2+ transporting 2)
- ATP2C1 (ATPase secretory pathway Ca2+ transporting 1)
- BCAP29 (B cell receptor associated protein 29)
- BRCA2 (BRCA2 DNA repair associated)
- C6orf62 (chromosome 6 open reading frame 62)
- CAPRIN2 (caprin family member 2)
- CLCNKB (chloride voltage-gated channel Kb)
- CRB1 (crumbs cell polarity complex component 1)
- DCAF8 (DDB1 and CUL4 associated factor 8)
- DIPK2B (divergent protein kinase domain 2B)
- DNAI2 (dynein axonemal intermediate chain 2)
- DNMT1 (DNA methyltransferase 1)
- DTNA (dystrobrevin alpha)
- EED (embryonic ectoderm development)
- ESR1 (estrogen receptor 1)
- ETF1 (eukaryotic translation termination factor 1)
- EXOSC5 (exosome component 5)
- FGFR2 (fibroblast growth factor receptor 2)
- FOLH1 (folate hydrolase 1)
- FRMPD4 (FERM and PDZ domain containing 4)
- FRS3 (fibroblast growth factor receptor substrate 3)
- GDI2 (GDP dissociation inhibitor 2)
- GTF2E2 (general transcription factor IIE subunit 2)
- GYG2 (glycogenin 2)
- HAVCR1 (hepatitis A virus cellular receptor 1)
- HNRNPH2 (heterogeneous nuclear ribonucleoprotein H2)
- HOXA10 (homeobox A10)
- IDH2 (isocitrate dehydrogenase (NADP(+)) 2)
- IGFBP1 (insulin like growth factor binding protein 1)
- IL16 (interleukin 16)
- MRPL19 (mitochondrial ribosomal protein L19)
- NFIB (nuclear factor I B)
- NOP14-AS1 (NOP14 antisense RNA 1)
- NPEPL1 (aminopeptidase like 1)
- OGFOD1 (2-oxoglutarate and iron dependent oxygenase domain containing 1)
- PDPK1 (3-phosphoinositide dependent protein kinase 1)
- PIGC (phosphatidylinositol glycan anchor biosynthesis class C)
- POLD4 (DNA polymerase delta 4, accessory subunit)
- POLR1HASP (POLR1H antisense, pseudogene)
- PPP1R14B (protein phosphatase 1 regulatory inhibitor subunit 14B)
- PRX (periaxin)
- PSORS1C2 (psoriasis susceptibility 1 candidate 2)
- QTGAL (queuosine-tRNA galactosyltransferase)
- RAB11FIP2 (RAB11 family interacting protein 2)
- REEP4 (receptor accessory protein 4)
- RPA1 (replication protein A1)
- RREB1 (ras responsive element binding protein 1)
- SERPINB13 (serpin family B member 13)
- SHTN1 (shootin 1)
- TES (testin LIM domain protein)
- TICAM1 (TIR domain containing adaptor molecule 1)
- URI1 (URI1 prefoldin like chaperone)
- XPNPEP2 (X-prolyl aminopeptidase 2)
- ZNF783 (zinc finger protein 783)
- ZNF787 (zinc finger protein 787)
- ZNF79 (zinc finger protein 79)
- ZNF839 (zinc finger protein 839)
- ZNF84 (zinc finger protein 84)
- ZNF93 (zinc finger protein 93)
- ZNHIT1 (zinc finger HIT-type containing 1)
- ZNHIT2 (zinc finger HIT-type containing 2)
- ZNHIT3 (zinc finger HIT-type containing 3)
- ZNHIT6 (zinc finger HIT-type containing 6)
- ZNRF4 (zinc and ring finger 4)
- ZP2 (zona pellucida glycoprotein 2)
- ZPBP (zona pellucida binding protein)
- ZRSR2 (zinc finger CCCH-type, RNA binding motif and serine/arginine rich 2)
- ZSCAN12 (zinc finger and SCAN domain containing 12)
- ZSCAN16 (zinc finger and SCAN domain containing 16)
- ZYX (zyxin)
- ZZEF1 (zinc finger ZZ-type and EF-hand domain containing 1)
